Organism: Homo sapiens
Source: Enrichr library RNAseq Automatic GEO Signatures Human
Set type: genes differentially expressed between conditions of a GEO RNA-seq study

Up-regulated or higher (250):
AAAS, ABCC11, AC007256.5, AC008074.1, AC068533.7, ACBD3, ACP3, ACSL3, ACTG1P3, ADAM20, ADAM9, ADM2, ANG, ANXA5, APP, ASS1, ATP2C1, ATP5MC3, AURKAIP1, AURKAP1, C11orf58, C16orf95, C1GALT1C1, C2orf76, CATSPERB,
CBR3, CCDC47, CCDC59, CD63, CDK3, CFDP1, CHCHD5, CHKB, CLINT1, CLK1, CLTB, CMAS, CNOT2, COPB1, COPB2, CPNE8, CPOX, CTAGE9, CTR9, CWC15, CYB561D2, DGCR5, DHRS13, DPM1, DUOX2,
DUOXA2, DYNC1I2, EDEM3, EFNA2, ELAVL4, EMC2, EMC4, EPCAM, EPS15P1, ERP44, FAM30B, FAM50A, FCRL5, FEV, FGFR1OP2, FNDC9, FSCN2, FUBP3, GALK1, GALNT3, GAPDHP39, GBE1, GFUS, GJA1, GMCL1,
GOLM1, GPD2, GPR75, GPR75-ASB3, GSTO1, GVQW1, H2AC19, HES4, HNRNPA1P26, HNRNPA1P68, HNRNPH1, HNRNPLL, HOXD10, HOXD11, HOXD9, HSD17B12, HSP90AB4P, HSPA13, HSPBAP1, IDH3A, IER5L, IFNGR1, IGHJ3P, IMPG1, INSL5,
IRGM, ITGB1, KB-1247B1.1, KCNK1, KRT18P15, KRT18P31, LCORL, LRRC27, LSM14A, LSM7, LYPLA1, MAIP1, MAN2A1, MICU2, MIER1, MINAR1, MLPH, MPC1, MRPL16, MRPL27, MRPL38, MRPS22, MTCO3P11, MTFR1, MYNN,
NAA10, NAE1, NANOGP4, NAPG, NDUFB6, NDUFS6, NOSTRIN, NPTN, NRG4, NUDT4B, NUDT4P2, OAT, OCIAD1, OLFM1, OLFML2B, OXSM, P3H2, PCOLCE2, PDIA3, PGK1, PGM3, PKN3, PLA2G4E, PPIB, PPIC,
PPIEL, PPP3CA, PRR16, PRSS22, PSMA5, PSMB1, PSMB3, PSMC3IP, PTMS, RAB18, RAB2A, RBBP4P1, RBM3, RBM7, RIMKLBP2, RNASE4, RNF149, RNF39, RP1-47A17.1, RP11-102M11.1, RP11-1396O13.2, RP11-16E23.4, RP11-216N14.7, RP11-343C2.11, RP11-458D21.5,
RP11-484L7.2, RP11-496H1.1, RP11-578F21.1, RP11-616K22.1, RP11-631M6.2, RP11-635N19.2, RP4-583P15.15, RP5-1099D15.1, RPF1, RPL12P44, RPL21P32, RPL5P4, RPS12P26, RPS15AP10, RPSAP16, RTEL1P1, RUMY1, S100P, SCG2, SEC24D, SEC61G, SEM1, SEPTIN14, SFT2D1, SGPP1,
SHH, SIDT1, SIL1, SLC19A2, SLC44A4, SLC6A14, SLPI, SMARCB1, SMIM11, SNRPA1, SNX2, SPAG1, SPCS2, SPDYE1, SPINK5, SPRTN, SRSF5, SYNJ2BP-COX16, TBC1D23, TBC1D29P, TCEA1P2, TCF3P1, TFB2M, TFF1, TFPI2,
THAP12P7, TM9SF2, TMEM126B, TMF1, TPBG, TPTE2P1, TRAPPC3L, TRIT1, TRMT1L, TTC39A, TTLL13, TXNDC17, UBA3, USO1, VRK2, WDR45, WRAP73, YES1P1, YTHDC1, ZFP37, ZHX1-C8orf76, ZKSCAN5, ZNF622, ZNG1B, ZRANB2

Down-regulated or lower (250):
AC004813.1, AC008810.1, AC009060.1, AC017081.1, AC017081.3, AC073333.1, AC110926.4, AC131263.1, AC156455.2, ACTG1P9, ADAM29, ADCY5, ADISSP, ADRA1A, ADRB1, AF111168.1, AGO1, AK3P5, AKAP6, AL135745.1, AL136097.1, AMY2B, ANGEL1, AOX1, APCDD1L,
ARL10, ASCL2, ATP2B4, ATPAF1, AXL, BBS5, BCL2L2, BNIP3P26, BORCS8, C10orf143, C15orf40, C2CD3, C3orf18, C4orf36, CABP4, CATSPER2P1, CBX6, CCBE1, CCDC158, CCDC77, CCDC97, CD8B, CD96, CDK20, CDR1,
CECR2, CELF6, CEP41, CEP72, CHCHD4P5, CHMP6, CHTF8, CMTM3, CNOT1, COL8A2, CTC-209L16.1, CTC-539A10.7, CTD-3105H18.18, CTDNEP1, CTDSP1, CTNNA2, CTRC, CYB561A3, CYP4F8, DCAF7, DDB2, DDX25, DIP2C-AS1, DKK3, DPPA4,
DPY19L2P2, DPYSL3, DYNC2H1, EFCAB12, EFS, EIF2AK4, ELOCP33, EPDR1, EXOC2, EXOC6B, FAH, FBXL7, FBXO17, FLRT1, FOXK1, FTL, GABPB2, GAS7, GLIPR2, GLUD1P3, GNG7, GPR17, GRHL1, HCN1, HECTD4,
HEG1, HES2, HIC2, HIP1, HMCN1, IAPP, IL17D, ILRUN, ITGA9, ITK, KCNAB2, KCTD15, KLF11, KREMEN1, LCTL, LECT2, LENG8, LETM2, LLNLF-173C4.1, LRFN3, LRRC7, LUZP2, MAB21L2, MED26, MEGF9,
MIEF2, MINAR2, MLEC, MRPL37P1, MT-CO1, MT-CYB, MT-ND6, MTCO1P12, MTND2P28, MTSS2, MXRA5, NCALD, NECTIN1, NFIC, NOS1, NOTO, NPFFR1, NRBF2P5, NSD1, NUDT19, NUP43, NUTM2G, OCRL, OGG1, OLFML2A,
OTUD3, PAMR1, PDE4A, PDLIM2, PDXP, PIK3R2, PIP4K2B, PITX1, PKNOX2, PLP1, PNMA2, POU5F1B, PRUNE1, PTCH2, PXMP4, PXYLP1, PYGO2, RBM15, RBM43, RERG, RIMBP3, RIN3, RNY4P13, RP1-76C18.1, RP11-10O17.1,
RP11-153I24.5, RP11-192H23.4, RP11-231P20.2, RP11-274B21.12, RP11-617J18.1, RP11-648O15.1, RP5-966M1.6, SALL2, SAMD11P1, SAMHD1, SCN11A, SEC14L6, SIGLEC1, SLC13A5, SLC22A11, SLC24A4, SLC25A26, SLC2A14, SLC2A3P1, SLC35F1, SLC5A5, SLC68A1, SMG1P4, SMIM18, SMO,
SNX27, SPATA31H1, SPC24, SPMIP5, SPPL3, STAB1, STK11, STX16, SULT1E1, SYCP2, SYNGR1, SYT11, TAF9BP1, TARS2, TBC1D12, TCF7L1, THAP11, TMEM203, TMTC1, TNXB, TPPP, TPPP3, TRAPPC9, TRIM6, TSKU,
TVP23C-CDRT4, UBE2D4, UBOX5, UGT1A7, UTRN, VAMP2, VPS13B, WIPF3, WNT2B, XRCC3, YWHAQP5, ZBTB4, ZBTB5, ZGLP1, ZNF354B, ZNF385A, ZNF483, ZNF516, ZNF524, ZNF563, ZNF57, ZNF628, ZNF736, ZNF969P, ZSCAN18

Gene list: Re-Induction Baruch Science 2020 GSE162436 1
Study: GSE162436
